Set: Edoxaban (tosylate monohydrate)_NCI-H596
Species: Homo sapiens
Database: Harmonizome dataset Tahoe Therapeutics Tahoe 100M Perturbation Atlas
Description: Edoxaban (tosylate monohydrate) perturbation in NCI-H596 cell line (Tahoe Therapeutics)
Set type: drug perturbation
Association: gene-drug perturbation associations by differential expression of gene following drug perturbation
Measurement: gene expression by RNA-seq

Increased expression (100):
AKAP12 RPS16 NAMPT EGFR PCBP2 HSP90AB1 PTMA PPP2R2A PDE4D CD55 ERO1A STC1 RASSF8 TAF1D EPS8 PARD3 RPS24 RACK1 CHD1 KANSL1 TRIO FTH1 HNRNPA1 ANXA2 FAM162A
PAFAH1B1 EEF1A1 RPS8 RPS6 MYH9 TNRC6B SPTBN1 MCL1 EXOC4 ELL2 ZCCHC7 B2M IGF2BP2 B4GALT5 LUC7L3 OGA ESYT2 DSCAM MBNL2 NEK7 RPS3 ANKRD12 EIF1 PTPRJ FNDC3B
TMEM123 ZNF292 ZNF638 SCD TPT1 GPRC5A PTPRM PTPN12 PPFIBP1 RNF145 TBL1XR1 SPAG9 HLA-B KTN1 RBM39 MAP4K4 TMEM165 RPS12 LDHA FTL ERC2 RPLP1 EGR1 USP34 RTN4
SLTM NAP1L1 PRRC2C CD2AP VMP1 RICTOR MYOF SBF2 MKLN1 WAC ARRDC3 ERBIN TXNRD1 MYO6 ZEB1 RERE CTNNA1 ZNF148 RAB7A LRRFIP1 ANKRD11 KMT2C MT2A SERPINE1 ZFAND3

Decreased expression (100):
ROBO2, GAPDH, NKD1, LMO7, MED13, GOLGA4, TBC1D8, HSP90AA1, SMYD3, SLC5A3, MYCBP2, P4HA1, TCF7L2, ASPH, FN1, HSP90B1, ZBTB20, HNRNPC, AKAP13, PRKCA, TNS3, RPL35A, EXT1, SEC31A, GRAMD1B,
PKM, HMGA2, NFAT5, KDM4C, ACTG1, FNIP1, VCL, JMJD1C, DCBLD2, ARID1B, PABPC1, EZR, YWHAZ, GPBP1, UBR5, ARID4B, P4HB, HSPA5, NAV2, TAX1BP1, FLNB, MBD5, ANKRD17, PTGS2, IGFBP3,
GPC6, DST, MACF1, EEF2, AHNAK, PDE8A, TPM4, NPAS2, ANKHD1, PTK2, CDH13, LAMA4, HDAC9, AGAP1, GCC2, NDRG1, FMN1, MYO1E, MAP4, MMAB, NIPBL, CXCL8, ATXN1, PDLIM5, YBX3,
CTBP2, PICALM, SETD5, RB1CC1, VIM, WSB1, SLC25A37, POTEF, SLC38A2, ARFGEF2, GBE1, ASCC3, KMT2E, RPL31, PIAS1, TFG, RBPJ, FMNL2, TMSB10, RUNX1, GFPT1, BIRC6, PLOD2, PGK1, ITGB1
